Sequence Extracts Differentiated Podocytes GSE129666 1
Homo sapiens, Enrichr library RNAseq Automatic GEO Signatures Human

Study: GSE129666
Set type: genes differentially expressed between conditions of a GEO RNA-seq study

Up-regulated or higher (250):
ABCA1, ACOT2, ACTA2, ADAMTSL4, ADM, ADRB2, ANGPTL4, APOL1, APP, ARHGAP18, ARHGEF18, ARL6IP1, B2M, BATF2, BBC3, BCAM, BDNF, BMP4, BSG, BST2, BTG3, BTN3A1, BTN3A3, C1R, C6orf62,
CASP3, CASP8, CAVIN2, CD55, CD82, CDH13, CDH4, CENPF, CES2, CFAP251, CFB, CHD6, CLDN2, CMPK2, COL5A1, CPA4, CSGALNACT1, CST3, CTC-435M10.3, CTSD, CTSH, CYTIP, DDX60, DDX60L, DENND2A,
DHRS2, DHX58, DLGAP1, DUSP4, DYNC1LI2, ECM1, EDN1, EIF1AY, EPSTI1, F3, FCGRT, FGF1, FST, FUCA1, GALNT1, GBP1, GBP3, GCC2, GDF15, GH1, GINM1, GMPR, GNAI1, GRN, GUSB,
H1-0, HAGH, HAS3, HELZ2, HERC5, HERC6, HEXB, HLA-A, HLA-B, HLA-C, HLA-E, HLA-F, HNRNPLL, HSH2D, IFI16, IFI27, IFI30, IFI35, IFI44, IFI44L, IFI6, IFIH1, IFIT1, IFIT2, IFIT3,
IFITM1, IFITM2, IFITM3, IGFBP4, IGFBP6, IGFBP7, IL11, IL1B, INPP5D, IRF7, IRF9, ISG15, ISG20, ITGA1, KCNJ8, KIF5C, KIFC3, KISS1, KLHDC7A, KRT34, LAP3, LBH, LGALS3BP, LGALS9, LGMN,
LIMCH1, LOXL3, LY6E, LYPD1, LYPD6B, MAN2B2, MAP3K7CL, MCTP1, MDK, MEGF6, MFGE8, MGARP, MME, MX1, MX2, NECTIN4, NEURL1B, NID2, NKX2-1, NLRC5, NMI, NPTX1, NT5E, NTN4, NUB1,
NYNRIN, OAS1, OAS2, OAS3, OASL, OGFR, PARP12, PARP9, PCDH7, PHLDA1, PI4K2B, PKD1P6, PKD2, PLAAT4, PLAC8, PLAT, PLEKHA4, PLSCR1, PMAIP1, POSTN, PPM1K, PPME1, PPP1R3C, PSG1, PSG3,
PSG5, PSMB8, PSMB9, PSME2, PTGS1, PTH1R, PTN, PYGL, QSOX1, RAB23, RASGRP3, RGS2, RHOB, RIGI, RNASET2, RND3, RNF114, RNF213, RP11-611O2.3, RPN2, RRBP1, RSAD2, RTP4, SAA1, SACK1D,
SAMD9, SAMD9L, SAMHD1, SCARA3, SCARB2, SEC16B, SERPINE2, SHFL, SIM2, SLC15A3, SLC2A1, SLC44A2, SMOC1, SMPDL3B, SP100, SP110, SPINT2, SPTLC3, SRGN, SRPX2, ST3GAL5, STAT1, STAT2, STC2, SYTL2,
TAP1, TCF21, TCN2, TDRD7, TENM2, TENT5A, TGFA, TM4SF4, TMEM40, TNFSF13B, TOP1, TOP2A, TRIM21, TRIM22, TRIM38, TRIM56, TRIM69, TXNIP, UBA7, UBE2L6, UNC93B1, USP18, WNT2, XAF1, ZNFX1

Down-regulated or lower (250):
KCNQ5, UBE2L3, ZNF347, GABBR2, SRRD, ACO1, B4GALT1, TNF, IRAK2, TRIM16L, SERPINA1, DSC3, SLCO2A1, CS, PDGFB, TMEM98, PLTP, TAGLN2, ASS1, RASSF4, RPS4Y1, TMEM163, ZNF486, LRFN5, RPL7,
ETS1, ITGB6, CDV3, CTHRC1, RPL10, SREBF2, ANXA3, TPD52L1, EEF1A1, FLG, FRMD3, UBE4B, RRAGD, ITGAV, CRTAC1, CRKL, RPS20, MAP1A, EDA2R, RFLNB, SLCO4C1, ZNF788P, FN1, GPC4, TGFBI,
PTPRJ, IPO5, WSCD1, SYT13, B3GNT7, CADPS2, H2BC6, KCNMA1, HAVCR2, LIPG, MB21D2, FZD7, RCCD1, ASNS, SPOCK1, CERK, GLUL, ADAP2, KL, PLXDC2, RPS27A, RTL6, EIF4B, RPL14, SACK1F,
EIF3L, CDH11, FAM171A1, UPK1B, PEG10, CCND1, GRB10, MTMR3, LCP1, H3C6, COL4A5, PGAP4, HOMER2, FOXO1, THOC5, XPOT, ACTG1, HMOX1, POMK, COBLL1, COL6A3, NQO1, HMGCR, CASK, NFKB1,
MARS1, TPST2, MSN, LGALS1, SQLE, RPL35A, FBN1, CERKL, CYP27A1, SPNS2, AK4, ITGA4, DTNA, PRKAR2A, RARRES2, PRKDC, CXCL5, ANXA2, ARHGAP31, ABHD2, MALL, CLEC4E, FBLIM1, ELAVL2, HPS4,
NLGN1, IL32, ROBO1, TXNRD1, PDE11A, KLHL13, SRGAP1, CDH2, SMARCC1, PRKCQ, ADAM12, ADGRL2, ALDH1A3, NUTM2B, CXCR5, SLC7A14, NT5DC2, UGT2A3, BRK1, EIF4G2, CXCL12, SNCA, TSPAN18, HMGXB4, NF2,
PABPC1, PTPRG, TNNT1, ZNF93, IFNGR2, PNMA2, FLI1, UGT1A6, NDST1, PAMR1, GFRA1, WNT2B, CRYAB, RPL5, INSIG1, TRPV2, RAB6B, PCDHGB4, H2BC3, MRPL40, NTN1, TNFSF10, TUBA1B, ODC1, ENPEP,
TNFRSF9, PMEPA1, SLC38A5, NEFL, CNTNAP1, SLIT3, ZBED2, NCALD, SNU13, CCL2, ABCC4, RPLP0, RPSA, ZNF43, NCAM1, OGDHL, SNRPN, PRICKLE2, PHC1, RBP7, MICAL2, MAPK1, COL4A1, MYH9, MTSS1,
MAP4, DSC2, MAN1A1, MYO1D, KRT19, CTNNB1, NRP2, AFAP1L2, ABLIM1, LRRC8B, ATF4, SULF2, KCNJ16, SLC7A7, SCEL, LFNG, MAP7D2, TFRC, MDGA2, FLNB, TJP2, SERPINE1, KIF5A, H2AC8, PDPN,
HSPA12A, PEX26, TMPRSS2, H2BC8, LAMC2, MYO3A, WT1, SPARC, MFAP2, MYADM, ALDH2, DCDC2, S100A6, PTGIS, GRB14, ACTB, RPL32, DLG1, GUCY1A1, BIRC3, GJB2, RAB3B, DPYSL3, CDH6, ATP2B4
